# Econazole_HS-578T

Organism: Homo sapiens
Source: Harmonizome dataset Tahoe Therapeutics Tahoe 100M Perturbation Atlas
Set type: drug perturbation
Association: gene-drug perturbation associations by differential expression of gene following drug perturbation
Measurement: gene expression by RNA-seq

Econazole perturbation in HS-578T cell line (Tahoe Therapeutics)

Increased expression (100):
FN1, IGFBP3, SERPINE1, MT2A, ERRFI1, LDHA, GAPDH, FTH1, TGFBI, SPARC, LOX, CXCL8, SLC7A2, FTL, STC1, EIF1, PABPC1, ITGA5, VIM, MT1X, RPS6, LGALS1, AKAP12, ANGPTL4, HIPK2,
TFPI, RPS8, TMSB10, KLF6, IFI6, TOP2A, S100A9, B2M, POSTN, IER3, F3, HLA-B, ARRDC3, PID1, TMSB4X, CALR, RPS3, IFITM3, SQLE, IGFBP7, DNER, RPL35A, APP, RPL12, RACK1,
CANX, ATP1B3, ZMYND8, ANXA2, RPL8, RPS4X, YBX1, S100A10, ABLIM3, CTSB, RPL34, RPS19, BIRC3, HIF1A, RPS12, BCL2L1, LTBP1, PSMA7, NAV2, RPLP1, RPL36, HIP1, KPNB1, MXI1, RPL11,
ADM, CUL4B, RPS2, CALM1, DCLK1, CENPF, TIMP1, TMEM158, STXBP5, RPL7, MKI67, RPL17-C18orf32, SRGN, FAM13A, RPL30, TUBB, CYB5R3, WNT5A, SCD, ARFGAP3, HMOX1, TPT1, ARPC2, NACA, MGP

Decreased expression (100):
CDH13, CADM1, FNDC3B, SPOCK1, EXT1, NKAIN3, CD44, PSD3, PDE10A, FBN1, KCNMA1, JARID2, VEGFA, MYH9, TRIO, NDRG1, PTK2, COL5A1, GBE1, EGFR, ASPH, HIVEP2, NALF1, SLC4A7, COL7A1,
SLC5A3, COL6A3, ZSWIM6, TIMP3, ASAP1, ATXN1, FAT1, ZBTB20, TRPS1, CTNNA1, DCBLD2, ZFAND3, SFPQ, NOTCH2, RAB2A, UBR5, GSK3B, MYO10, PLOD2, RUNX1, ST3GAL1, PICALM, RBMS3, TSC22D2, EEF2,
ZFPM2, NR3C1, BTBD9, GOLGB1, SEC61A1, SEC24D, SMYD3, MGAT5, COPA, DPYD, GOLGA4, PDIA5, CALD1, HSPA9, AFF4, TFG, HYCC1, KMT2C, VEGFC, SHB, GLIS3, ANKRD11, PRKCA, KDM4C, EFNA5,
AHNAK, NAV1, LHFPL2, GLS2, UAP1, HDLBP, ZCCHC7, NBAS, MACF1, SDC2, ITPR1, AGAP1, DOCK5, CCNY, DST, TBC1D23, UBR4, DPYSL3, ATP13A3, IARS1, QKI, ANKHD1, SEMA5A, AFF3, TRAM1
